Gene list: GSE147876,GSE147877 2 V 10 ENZALUTAMIDE HUMAN (part 1 of 2)
Species: Homo sapiens
Database: Enrichr library RummaGEO DrugPerturbations 2025
Study: GSE147876, GSE147877
Set type: genes differentially expressed after treatment with a drug or compound
Resource: https://rummageo.com/

Up-regulated or higher (1785):
AAK1, ABCA3, ABCA5, ABCB7, ABCC1, ABCC8, ABCD3, ABCG2, ABI2, ABL2, ABLIM1, ABLIM3, ACAA2, ACADL, ACADM, ACBD3, ACOD1, ACOT11, ACRBP, ACSF2, ACSL3, ACTA2, ADAM15, ADAM21, ADAM23,
ADAM7, ADAP1, ADARB2, ADCK2, ADCY1, ADCY8, ADD2, ADGRB2, ADGRG2, ADIPOR1, ADIRF, ADRA1A, AGBL5, AGO1, AGO3, AGO4, AGPAT4, AGPS, AGR2, AGXT, AHI1, AHNAK2, AHR, AIFM2, AJUBA,
AK5, AK7, AK9, AKAP12, AKAP5, AKAP6, AKIP1, AKIRIN1, ALDH1L2, ALDH2, ALDH3B2, ALDH7A1, ALG13, ALOX12B, ALX4, AMER1, AMIGO1, AMOTL1, AMPH, AMY2B, AMZ2, ANK2, ANKEF1, ANKMY2, ANKRD29,
ANKRD34A, ANKRD34B, ANKRD9, ANKS1B, ANO5, ANP32E, ANTXR1, AP2B1, AP3B2, APBA1, APBB1, APEX2, APH1A, APH1B, APLN, APLP1, APOO, APPBP2, APPL1, AQP4, AQP7B, ARAF, ARAP3, ARB2A, AREG,
ARFGEF3, ARHGAP22, ARHGAP31, ARHGAP4, ARHGEF17, ARHGEF19, ARHGEF2, ARHGEF25, ARHGEF28, ARHGEF3, ARHGEF40, ARHGEF9, ARK2C, ARL3, ARMCX3, ARMCX4, ARNT2, ARV1, ASAP2, ASCC3, ASNS, ASPH, ASPNAT, ASRGL1, ASS1,
ASXL2, ATAD2B, ATAD3B, ATAD3C, ATF6, ATP13A2, ATP1A4, ATP1B1, ATP2A3, ATP2B4, ATP6AP2, ATP7A, ATP8A2, ATP8B2, ATP9A, ATRAID, ATRNL1, AUP1, AURKAIP1, B3GLCT, B3GNT2, B4GALNT1, B4GALT2, B4GALT4, B4GALT5,
B4GAT1, BABAM2, BAD, BAMBI, BCAP31, BCAS2, BCAT1, BCL3, BCOR, BEGAIN, BEND7, BEX2, BEX5, BHLHE41, BIRC6, BKGD, BLZF1, BMAL2, BMP8A, BMP8B, BPNT1, BRAF, BRCC3, BRSK1, BRWD3,
BSPRY, BTBD3, C17orf58, C1GALT1, C1orf174, C1QL1, C2orf68, C2orf81, C3orf70, C3orf80, C5, C9orf152, CA8, CABLES2, CACNA1D, CACNA2D2, CACYBP, CADPS2, CAMK1, CAMK1D, CAMKK1, CAMKMT, CAMTA1, CANX, CAP1,
CAPN1, CAPN2, CAPRIN1, CAPZB, CARMIL1, CARS1, CASK, CASP8AP2, CBLL1, CBLN3, CCDC120, CCDC121, CCDC136, CCDC141, CCDC146, CCDC18, CCDC22, CCDC24, CCDC28B, CCDC74A, CCDC74B, CCDC85B, CCDC88A, CCM2, CCND2,
CCNQ, CCSAP, CCT3, CCT4, CCT6A, CCT7, CD101, CD24, CD99L2, CDC20, CDC25A, CDC42EP1, CDC42EP3, CDC6, CDC7, CDH19, CDH4, CDK14, CDK16, CDK5, CDON, CDYL2, CEBPZ, CELF4, CEND1,
CENPN, CENPO, CENPS-CORT, CENPX, CEP104, CEP112, CEP126, CEP170, CEP41, CEP43, CEP57, CEP85, CEP97, CETN2, CFAP300, CFAP36, CFAP43, CFAP91, CFL2, CGGBP1, CHD1L, CHD6, CHLSN, CHML, CHN1,
CHPT1, CHRDL1, CHRFAM7A, CHRM3, CHRNA3, CHST10, CHST12, CHST15, CHST2, CHST3, CHSY3, CIMAP1D, CIMAP3, CITED2, CKMT1A, CKMT1B, CKS1B, CLASP1, CLCC1, CLCNKA, CLDN18, CLDND1, CLIC4, CLIP2, CLMN,
CLOCK, CLSPN, CLTB, CLYBL, CMPK1, CMYA5, CNOT10, CNTN5, CNTNAP3, CNTNAP3B, COA7, COBL, COL4A1, COL4A2, COL5A1, COPA, COPB2, CORIN, CORO2A, COX7A2L, CPE, CPNE4, CPSF3, CPT1A, CPT1C,
CRABP2, CRAT, CREB3L4, CREB5, CREM, CRIM1, CRISPLD1, CRISPLD2, CRLF3, CRNKL1, CRTAP, CRYBG3, CRYL1, CRYZ, CSAG1, CSDE1, CSF1, CSPG5, CSTF2, CSTPP1, CT45A10, CTNNBIP1, CTNND2, CTPS2, CTSB,
CTSC, CTSD, CTSZ, CUEDC2, CWH43, CXCL13, CXorf49B, CYFIP2, CYP2E1, CYP46A1, CYRIA, CYTH3, DAAM2, DAGLA, DAPK2, DCAF7, DCBLD2, DCLRE1B, DDAH1, DDIT4, DDOST, DDR2, DDX1, DEAF1, DENND1B,
DENND2B, DENND5A, DENND6A, DGUOK, DIAPH2, DIPK1A, DIPK2A, DIS3L, DIXDC1, DKC1, DKK1, DLX4, DMAP1, DMBX1, DMKN, DMTF1, DNAAF11, DNAAF19, DNAAF3, DNAH10, DNAH5, DNAH6, DNAI4, DNAJA1, DNAJB1,
DNAJB4, DNAJB9, DNAJC11, DNAJC16, DNAJC22, DNAJC27, DNAJC6, DNM3, DNMBP, DOCK8, DOK1, DOK4, DPH3, DPY19L1, DPYSL2, DPYSL5, DRP2, DSTYK, DTD1, DTX3, DTX4, DUSP4, DUSP9, DYM, DYNC2H1,
DYNC2I2, DYNLT3, DYRK3, DZANK1, DZIP1L, E2F2, E2F8, EDEM1, EDEM2, EEF1B2, EFCAB14, EFCAB7, EFHD2, EFNB1, EFR3B, EGFL7, EGLN3, EHD3, EHF, EIF1AD, EIF2AK2, EIF2AK3, EIF2B4, EIF2S3, EIF3F,
EIF3M, EIF4E3, EIF5A2, EIPR1, ELF4, ELFN2, ELOA, ELOVL2, ELOVL4, ELOVL6, EMC1, EMD, EML1, ENO2, ENOX2, ENTREP2, ENTREP3, EPB41L2, EPB41L3, EPCAM, EPDR1, EPHA2, EPHA7, EPHB2, EPN2,
EPRS1, EPS15, ERCC6L, ERFE, ERI3, ERLEC1, ERO1A, ERO1B, ERRFI1, ESRRB, ETAA1, ETF1, ETHE1, ETNK2, ETNPPL, ETS1, ETV3, ETV4, EXOC6B, EXOSC10, EYA4, EZR, F2R, F5, F8,
FA2H, FAAH2, FAAP20, FAM110B, FAM110C, FAM111B, FAM120C, FAM149A, FAM169A, FAM171A1, FAM177A1, FAM184A, FAM20B, FAM20C, FAM219A, FAM3A, FAM3C, FAM78A, FAM81A, FAM89A, FANCB, FAR1, FAXC, FBLN1, FBXL4,
FBXL7, FBXO11, FBXO15, FBXO2, FBXO38, FBXO4, FBXO44, FBXO5, FCGRT, FCHSD2, FEZ2, FGD1, FGFR1, FHIT, FJX1, FKBP1A, FKBP5, FKBP9, FLNA, FLT1, FMNL2, FMO4, FMO5, FMR1, FNDC10,
FOXD4, FOXD4L1, FOXD4L5, FOXI3, FOXK1, FOXN2, FOXO4, FRMPD1, FRMPD3, FTSJ1, FUCA2, FUNDC2, FUOM, FUT9, FUZ, FXYD5, FYN, FZD1, FZD8, FZD9, GABRA3, GABRA5, GABRB3, GABRG3, GADD45A,
GADD45G, GAGE1, GAGE12F, GAGE12G, GAGE2E, GALK1, GALM, GALNT14, GALNT15, GALNT18, GALNT6, GAREM1, GASK1B, GATAD1, GBA1, GCFC2, GCLM, GCNT1, GDAP1, GDE1, GDI1, GDNF, GEN1, GFM1, GFPT2,
GFUS, GGCX, GGPS1, GHDC, GID4, GINM1, GJB1, GJD3, GK, GKN1, GLB1L2, GLDC, GLE1, GLRB, GLT1D1, GLUL, GLYATL2, GMPPA, GMPR2, GNA14, GNAI1, GNAL, GNAO1, GNB1, GNG12,
GNG4, GNL2, GNL3L, GOLGA8N, GPAM, GPATCH11, GPC4, GPN1, GPR161, GPR27, GPRASP2, GPRC5B, GPRC5C, GPX8, GREB1L, GRIK5, GRIN2C, GRK5, GSDMD, GSDME, GSPT2, GSTM2, GSTM3, GSTM4, GTF2H5,
GTF3C2, GYG2, H6PD, HACD3, HACE1, HADHA, HAUS4, HAUS7, HAX1, HBS1L, HCCS, HDAC1, HDAC6, HDDC2, HDGFL3, HEATR5B, HECA, HHAT, HIPK3, HIVEP3, HMG20A, HMGA1, HMGCS2, HMGN5, HMX1,
HNF1B, HNRNPH2, HOMEZ, HOOK2, HOXA13, HOXA3, HP1BP3, HPCAL1, HPCAL4, HPGD, HPSE, HRNR, HS1BP3, HS6ST2, HSD17B10, HSP90AA1, HSP90B1, HSPA12A, HSPA4L, HSPG2, HSPH1, HTATIP2, HTR6, HTRA1, HUNK,
HUWE1, IAH1, ICA1L, ICAM5, ICMT, ICOS, ID2, IDS, IFIT5, IFRD1, IFT172, IFT25, IFT70A, IFT88, IGBP1, IGFBP3, IGFBP5, IGSF8, IKZF1, IL10RA, IL12A, IL13RA1, IL17RD, IL1R1, IL20RA,
IL6ST, ILDR2, IMMT, IMPA2, INKA2, INPP4A, INPP5B, INSYN2B, INTS6L, IPO7, IQCB1, IQCC, IQGAP2, IQSEC2, IRF2BP2, IRX4, ITGA2, ITGA6, ITGAV, ITGB1BP1, ITGB4, ITPR3, ITPRID2, IVNS1ABP, JAM3,
JAZF1, JUN, KANK1, KAT14, KCMF1, KCNA6, KCNAB2, KCNG1, KCNH8, KCNJ11, KCNJ12, KCNJ3, KCNK1, KCNK6, KCNQ1, KCNS3, KCTD3, KDELR3, KDM1A, KDM6A, KHK, KHNYN, KIAA0040, KIAA0319, KIAA0319L,
KIAA2013, KIDINS220, KIF13B, KIF16B, KIF22, KIF27, KIF3B, KIF4A, KIF5A, KIFAP3, KIRREL1, KLC3, KLF11, KLF13, KLF5, KLHDC8B, KLHL15, KLHL29, KLHL35, KLHL5, KLK2, KLKB1, KNDC1, KPNA4, KRABD3,
KRABD4, KRTCAP2, KRTCAP3, LAGE3, LAMTOR2, LAPTM4A, LAPTM4B, LARP6, LARS1, LAS1L, LCLAT1, LCOR, LDHA, LDLRAD4, LDLRAP1, LEFTY1, LEPROT, LFNG, LGALS3BP, LGALS8, LGALSL, LGR4, LHFPL3, LHFPL6, LIFR,
LIMD1, LIMK1, LIN7A, LIN7C, LIN9, LIX1L, LLGL1, LMAN1, LMBRD2, LMNA, LMNB2, LMO4, LMTK3, LOC102724023, LOC102724428, LONRF2, LOX, LOXL1, LPAR1, LPCAT1, LPCAT4, LPL, LRAT, LRCH1, LRFN4,
LRG1, LRP12, LRP8, LRRC45, LRRC61, LRRC8D, LRRN2, LSM11, LTBP1, LY6E, LYNX1, LYRM2, LYST, LZIC, LZTS1, MAB21L4, MAFG, MAGEA10, MAGEA12, MAGEA6, MAGED1, MAGED2, MAGED4, MAGED4B, MAGT1,
MALT1, MAMLD1, MAN1C1, MAP3K20, MAP3K21, MAP3K6, MAP3K7, MAP4K5, MAP6, MAPKAPK2, MAPRE1, MAPRE2, MAPRE3, MARCKS, MARK1, MAT2A, MATCAP2, MATK, MBOAT1, MBTPS2, MCC, MCEE, MCFD2, MCHR1, MCM10,
MCM7, MCRIP1, MCUB, MDN1, MEAF6, MECOM, MECP2, MED12L, MED14, MED8, MEF2C, MEGF8, MEMO1, MERTK, METAP2, METTL3, MFSD6, MFSD6L, MGST3, MICAL2, MICOS10, MICOS10-NBL1, MIER1, MIF4GD, MIGA1,
MIIP, MIS12, MLF1, MOB1A, MOB3C, MORF4L2, MOSPD2, MPP2, MPZ, MPZL1, MRAS, MRGPRF, MRPL18, MRPL19, MRPL33, MRPL35, MRPL52, MRPS21, MRTO4, MSANTD4, MSH2, MSH6, MSI1, MSL3, MSN,
MSTO1, MT1F, MTHFD1L, MTHFD2, MTOR, MTX1, MYBL1, MYBPC1, MYCBP2, MYLK, MYO3A, MYO5B, MYOF, MYORG, NAA10, NAB1, NAGK, NAMPT, NAP1L2, NAT8, NAV1, NAV2, NBAS, NBDY, NBPF10,
NBPF15, NBPF3, NBPF8, NCAM1, NCAPD3, NCKAP5L, NCOA1, NCOA3, NDC1, NDRG1, NDUFAB1, NDUFB11, NECTIN3, NEDD8, NEFL, NEIL2, NENF, NEXMIF, NFASC, NFYC, NIPA1, NIT1, NKAP, NKRF, NKX2-1,
NKX2-3, NLGN4X, NMD3, NME2, NME7, NMRK1, NOL10, NOL4L, NOL9, NONO, NOVA2, NPC1, NPHP4, NPL, NPLOC4, NR4A2, NRBP1, NRDC, NREP, NRGN, NRSN2, NSD3, NSDHL, NT5C3B, NUDT1,
NUDT10, NUDT11, NUF2, NUP210, NUTM2B, NWD2, NXF1, NXN, OAT, OBSL1, OCRL, ODF2L, OGDHL, OGFRL1, OLFM1, ONECUT2, ORC3, OTUD7B, OTULINL, OVGP1, P2RX5, P2RY1, P3H1, P3H3, P4HA2,
PACS1, PADI2, PAK1IP1, PALD1, PALM2AKAP2, PARK7, PARP2, PAX1, PAX7, PBX1, PCBP1, PCBP4, PCDH1, PCDHAC2, PCDHB11, PCGF1, PCIF1, PCK2, PCNP, PCOLCE2, PCSK1N, PCTP, PCYOX1, PDE3A, PDE4B,
PDE4D, PDE4DIP, PDE6D, PDGFD, PDHA1, PDIA4, PDIA6, PDK2, PDZD4, PEA15, PEG10, PFAS, PFKP, PGBD1, PGC, PGK1, PGM1, PGRMC1, PHACTR2, PHACTR4, PHF10, PHF19, PHF6, PHGDH, PHKA2,
PHLDB2, PHTF1, PHYH, PI15, PIAS1, PIK3R5, PIM2, PIP4K2B, PIP5K1A, PIR, PITPNM3, PITX2, PKIA, PKIG, PKNOX2, PKP2, PLA2G4A, PLAAT3, PLCB1, PLCL2, PLCXD2, PLEKHA2, PLEKHA6, PLEKHA7, PLEKHA8,
PLEKHD1, PLEKHF1, PLGLB1, PLOD1, PLOD2, PLP2, PLS1, PLS3, PLSCR1, PLXDC2, PLXND1, PMAIP1, PMS1, PMVK, PNLIPRP3, PNMA1, PNMA3, PNPLA4, PNPT1, PNRC2, POGK, POLA1, POLA2, POLK, POLR1A,
POLR3C, POMGNT1, POMGNT2, POPDC1, POPDC3, PORCN, POU2F1, POU3F2, PPCS, PPIB, PPIH, PPIL4, PPM1M, PPME1, PPP1R26, PPP1R3F, PPP1R9A, PPP3CB, PPP4R3B, PPT1, PPY, PRAC1, PRAF2, PRAG1, PRDM13,
PRDM2, PRDM6, PRDX1, PRDX5, PREB, PREPL, PREX1, PRIMA1, PRKAA2, PRKAB2, PRKAR1B, PRKCE, PRKCQ, PRKD3, PRKN, PRMT5, PRNP, PROCR, PROS1, PRPF8, PRRG1, PRRT2, PRTG, PRX, PSMB4,
PSMC3, PSMD4, PTBP2, PTCD3, PTGER4, PTGFRN, PTK2, PTP4A2, PTPN21, PTPN9, PTPRJ, PTPRK, PTPRN2, PTPRU, PTRHD1, PUM2, PXK, PYCR1, PYCR2, QSER1, QTRT2, RAB10, RAB12, RAB1A, RAB33B,
RAB39B, RAB40A, RAB4A, RABGAP1L, RABGGTA, RAD54L2, RADIL, RADX, RAI1, RAI14, RALGAPA2, RAP1A, RAP1GAP, RAPGEF5, RASAL3, RASSF4, RBBP5, RBM11, RBM3, RBMX2, RBMXL1, RCAN2, RCN1, RDH10, RDH14,
RDX, RECK, REEP1, RELL1, RER1, RETREG1, REV3L, RFLNB, RFX3, RGL3, RGS11, RGS19, RGS5, RGS9BP, RHBDD2, RHOA, RHOB, RHOQ, RHOU, RIC3, RIMKLA, RIMS1, RIMS3, RIOX2, RLIM,
RMND5A, RMP64, RNASEH1, RNASEL, RND3, RNF103, RNF103-CHMP3, RNF115, RNF128, RNF146, RNF152, RNF175, RNF181, RNF19A, RNF216, RNGTT, ROCK1, ROCK2, RORA, RPAP2, RPIA, RPL14, RPL22, RPL36A, RPN1,
RPN2, RPP25, RPS20, RPS6KA2, RPS7, RRM2, RSPH3, RSPO4, RSRP1, RTKN, RTKN2, RTL5, RTN1, RTN2, RTN4RL1, RTN4RL2, RUNX1, S100P, S100PBP, SAGE1, SALL1, SALL2, SAMD12, SAMD5, SAMD8,
SANBR, SASH1, SASS6, SBK1, SC5D, SCAMP3, SCCPDH, SCD5, SDC1, SDC2, SDHB, SDK1, SDR16C5, SEC22B, SEC23B, SEC24C, SEL1L, SELENON, SELENOW, SEMA4F, SEMA6D, SEPTIN6, SEPTIN7, SEPTIN8, SERPINA1,
SERPINH1, SERTAD4, SETD3, SF3B6, SFRP1, SGCE, SGK1, SH2D2A, SH2D3A, SH3BP4, SH3PXD2A, SH3PXD2B, SH3RF1, SH3RF3, SH3YL1, SHISA2, SHOX2, SHROOM3, SIPA1L2, SIRPA, SKAP1, SLC10A3, SLC10A4, SLC12A7, SLC15A2,
SLC16A2, SLC16A6, SLC18B1, SLC1A1, SLC1A4, SLC1A5, SLC22A5, SLC23A1, SLC25A14, SLC25A15, SLC25A21, SLC25A22, SLC25A24, SLC25A36, SLC26A3, SLC27A4, SLC27A6, SLC29A4, SLC2A1, SLC2A3, SLC2A9, SLC30A3, SLC35D1, SLC35F6, SLC36A1,
SLC39A1, SLC39A13, SLC39A14, SLC41A1, SLC45A1, SLC49A3, SLC4A1AP, SLC4A2, SLC4A3, SLC4A4, SLC50A1, SLC5A6, SLC66A3, SLC68A1, SLC6A8, SLC7A2, SLC9A1, SLFN13, SLPI, SMAP1, SMARCA1, SMARCD3, SMC4, SMC6, SMIM10L2B,
SMOC2, SMURF1, SNAI2, SNRNP200, SNRPB2, SNTB1, SNX10, SNX12, SNX14, SNX21, SNX24, SNX3, SNX7, SNX9, SOCS4, SOD2, SORBS1, SORBS3, SORL1, SORT1, SOS1, SOWAHC, SOX6, SOX7, SP6,
SPA17, SPATA7, SPATS2L, SPDEF, SPIN4, SPINK5, SPOCK1, SPSB1, SPTAN1, SPTB, SPTBN4, SPTY2D1, SQSTM1, SRD5A3, SRPX, SRR, SRSF10, SSR2, SSR3, SSR4, SSTR5, SSU72, SSX2IP, ST3GAL4, ST3GAL5,
ST6GAL1, ST6GALNAC4, STAC, STAG2, STAMBP, STAT5B, STEAP4, STIL, STING1, STK17B, STK26, STK32A, STMN1, STON2, STOX1, STOX2, STPG1, STRN, STT3A, STT3B, STX12, STXBP1, STXBP5, STXBP5L, SUCLG1,
SUCO, SULT4A1, SUPT7L, SURF4, SUV39H1, SUZ12, SVIL, SYCP2, SYCP3, SYDE1, SYN2, SYT13, SYT3, TACR1, TAF1, TAF1B, TAF9B, TAFA5, TAFAZZIN, TAGLN2, TARBP1, TARS2, TAS2R10, TBC1D16, TBC1D5,
TBC1D8, TBCEL, TBX15, TBX20, TCAF1, TCEAL1, TCEAL2, TCEAL8, TCP1, TEAD1, TESMIN, TET3, TEX15, TEX261, TEX264, TFE3, TGM2, TGOLN2, THADA, THAP5, THEM4, THNSL2, THRA, THSD7A, TIAM1,
TIAM2, TIMCC, TIPARP, TIPRL, TJP3, TLCD4, TLL1, TLN1, TLN2, TM2D1, TM4SF18, TMC5, TMC6, TMCC2, TMCC3, TMCO1, TMED5, TMED7-TICAM2, TMEM100, TMEM106B, TMEM117, TMEM125, TMEM145, TMEM17, TMEM18,
TMEM201, TMEM209, TMEM214, TMEM47, TMEM50A, TMEM52, TMEM59L, TMEM98, TMF1, TMPRSS4, TMSB10, TMSB4X, TMTC3, TMX4, TNFAIP2, TNFRSF10D, TNFRSF18, TNIK, TNPO1, TNS1, TOB1, TOPBP1, TOR3A, TP53I13, TP53I3
